Set: Dimethyl fumarate_CHP-212
Species: Homo sapiens
Database: Harmonizome dataset Tahoe Therapeutics Tahoe 100M Perturbation Atlas
Description: Dimethyl fumarate perturbation in CHP-212 cell line (Tahoe Therapeutics)
Set type: drug perturbation
Association: gene-drug perturbation associations by differential expression of gene following drug perturbation
Measurement: gene expression by RNA-seq

Increased expression (100):
- PTPRD (protein tyrosine phosphatase receptor type D)
- VCL (vinculin)
- FMN1 (formin 1)
- MEIS2 (Meis homeobox 2)
- LSAMP (limbic system associated membrane protein)
- TLE4 (TLE family member 4, transcriptional corepressor)
- NALF1 (NALCN channel auxiliary factor 1)
- CDH10 (cadherin 10)
- TRIB2 (tribbles pseudokinase 2)
- GBE1 (1,4-alpha-glucan branching enzyme 1)
- SEPTIN9 (septin 9)
- UBR5 (ubiquitin protein ligase E3 component n-recognin 5)
- MYCN (MYCN proto-oncogene, bHLH transcription factor)
- BCAS3 (BCAS3 microtubule associated cell migration factor)
- VMP1 (vacuole membrane protein 1)
- PRKCA (protein kinase C alpha)
- DPH6 (diphthamine biosynthesis 6)
- PSD3 (pleckstrin and Sec7 domain containing 3)
- ZSWIM6 (zinc finger SWIM-type containing 6)
- DST (dystonin)
- SLITRK6 (SLIT and NTRK like family member 6)
- LINGO2 (leucine rich repeat and Ig domain containing 2)
- SMYD3 (SET and MYND domain containing 3)
- NRG1 (neuregulin 1)
- EEF2 (eukaryotic translation elongation factor 2)
- AMOTL1 (angiomotin like 1)
- PPFIBP1 (PPFIB scaffold protein 1)
- HELZ (helicase with zinc finger)
- MMAB (metabolism of cobalamin associated B)
- DSCAM (DS cell adhesion molecule)
- PABPC1 (poly(A) binding protein cytoplasmic 1)
- MAP3K1 (mitogen-activated protein kinase kinase kinase 1)
- ZMIZ1 (zinc finger MIZ-type containing 1)
- LPIN1 (lipin 1)
- ANTXR1 (ANTXR cell adhesion molecule 1)
- TCF12 (transcription factor 12)
- LGR5 (leucine rich repeat containing G protein-coupled receptor 5)
- ITPRID2 (ITPR interacting domain containing 2)
- MSI2 (musashi RNA binding protein 2)
- RUNX1T1 (RUNX1 partner transcriptional co-repressor 1)
- SDK1 (sidekick cell adhesion molecule 1)
- VPS13B (vacuolar protein sorting 13 homolog B)
- KLHL13 (kelch like family member 13)
- RNF213 (ring finger protein 213)
- HSPA8 (heat shock protein family A (Hsp70) member 8)
- CHD9 (chromodomain helicase DNA binding protein 9)
- NCOR2 (nuclear receptor corepressor 2)
- LPP (LIM domain containing preferred translocation partner in lipoma)
- PPM1D (protein phosphatase, Mg2+/Mn2+ dependent 1D)
- HNRNPA2B1 (heterogeneous nuclear ribonucleoprotein A2/B1)
- FAM13A (family with sequence similarity 13 member A)
- SPTBN1 (spectrin beta, non-erythrocytic 1)
- SLC6A6 (solute carrier family 6 member 6)
- AGAP1 (ArfGAP with GTPase domain, ankyrin repeat and PH domain 1)
- PLCB1 (phospholipase C beta 1)
- NPAS2 (neuronal PAS domain protein 2)
- THSD4 (thrombospondin type 1 domain containing 4)
- PELI1 (pellino E3 ubiquitin protein ligase 1)
- STK38L (serine/threonine kinase 38 like)
- SETBP1 (SET binding protein 1)
- RALYL (RALY RNA binding protein like)
- MYH9 (myosin heavy chain 9)
- UNC5C (unc-5 netrin receptor C)
- FNDC3A (fibronectin type III domain containing 3A)
- HNRNPC (heterogeneous nuclear ribonucleoprotein C)
- POTEF (POTE ankyrin domain family member F)
- KDM4C (lysine demethylase 4C)
- RAD51B (RAD51 paralog B)
- HMBOX1 (homeobox containing 1)
- TBC1D5 (TBC1 domain family member 5)
- DNMBP (dynamin binding protein)
- KMT2C (lysine methyltransferase 2C)
- TPM1 (tropomyosin 1)
- DUSP10 (dual specificity phosphatase 10)
- STAT3 (signal transducer and activator of transcription 3)
- ZBTB20 (zinc finger and BTB domain containing 20)
- HSP90AA1 (heat shock protein 90 alpha family class A member 1)
- EFNA5 (ephrin A5)
- PTPRM (protein tyrosine phosphatase receptor type M)
- NFE2L1 (NFE2 like bZIP transcription factor 1)
- RPTOR (regulatory associated protein of MTOR complex 1)
- SRRM2 (serine/arginine repetitive matrix 2)
- RAB30 (RAB30, member RAS oncogene family)
- SYT1 (synaptotagmin 1)
- CEMIP2 (cell migration inducing hyaluronidase 2)
- GSE1 (Gse1 coiled-coil protein)
- RPS2 (ribosomal protein S2)
- SLIT2 (slit guidance ligand 2)
- BBX (BBX high mobility group box domain containing)
- MAN1A1 (mannosidase alpha class 1A member 1)
- ST6GALNAC3 (ST6 N-acetylgalactosaminide alpha-2,6-sialyltransferase 3)
- GAB2 (GRB2 associated binding protein 2)
- TPM4 (tropomyosin 4)
- LRFN5 (leucine rich repeat and fibronectin type III domain containing 5)
- PLPP1 (phospholipid phosphatase 1)
- PTEN (phosphatase and tensin homolog)
- APP (amyloid beta precursor protein)
- MED13L (mediator complex subunit 13L)
- TENT5A (terminal nucleotidyltransferase 5A)
- ATXN1 (ataxin 1)

Decreased expression (100):
IGF2, PTMA, HSPA5, AKAP12, RPL23, RPL35A, VIM, HSP90B1, TPT1, RPLP1, B2M, CEMIP, RPS24, TMSB10, IER3, GARS1, HNRNPU, RPL34, LIMCH1, EIF1, RPL38, FTL, RPL12, STC1, COL3A1,
TAF1D, KDM3A, NAMPT, NAP1L1, RPL19, REV3L, RPL32, RPL31, CCND1, AFF3, COPB2, SLC25A36, MARCHF6, CCDC47, WDR45B, RTN4, LMNA, IARS1, LMAN1, RSL1D1, RAB6A, RPS27A, P4HA2, SLC7A11, CALR,
TOMM20, PPP1CC, S100A6, RPS23, RPS19, AP3B1, RPL36A, NPM1, USP3, GDF15, P4HA1, SCG2, CLINT1, RPS3, RRBP1, NPEPPS, LIMS1, VDAC1, RPS5, RPL36, AFF4, GPC5, PDIA6, RAI14, AHNAK,
NUCKS1, WSB1, ZC3H15, H3-3B, OGA, EIF2S2, KPNB1, RHOBTB3, NCAM2, RANBP17, NOP58, UBE2B, AKAP10, ARPP19, RPLP2, IGFBP4, RPS6, KHDRBS1, PRR11, RPL18, EPC1, FAM162A, ANXA2, EDEM3, NME2
